Organism: Homo sapiens
Source: Enrichr library L1000 Kinase and GPCR Perturbations
Set type: genes differentially expressed after knockdown, knockout, mutation or overexpression of the named gene
Resource: https://clue.io/

Up-regulated or higher (300):
A4GNT, ABCA4, ACRV1, ACSL4, ADAM28, ADIPOR2, ADRB1, AGTR2, AIRE, AKAP3, AKAP6, ANXA2P3, APAF1, APOL2, AQP4, ARHGAP26, ARHGEF2, ATG12, ATP8B1, ATXN3, AVPR1A, BAZ1B, BBS10, BECN1, BUB1,
C3orf36, CA5B, CAAP1, CALD1, CARF, CASP7, CCDC15, CCDC177, CCDC30, CCNL1, CCNP, CCRL2, CD226, CD300C, CDH9, CEBPG, CENPS, CHD2, CHRNB3, CMKLR2, CNKSR2, CNOT4, CNTNAP3B, COX7C, CPEB1,
CRAT, CREB5, CXCL2, CYP2D6, CYSLTR1, DAPP1, DBT, DCLRE1B, DDX23, DHX16, DISC1, DLGAP1, DMD, DNAJB14, DND1, DOC2A, DRICH1, EDA, EEF1A1, EMSY, ENTPD3, EPB41L4A-DT, EPHA3, ERICH1, ERN2,
EVI5, F2RL2, FADS2, FAM204A, FAM32A, FBL, FBXO38, FBXO4, FBXW10B, FCGR1A, FOCAD, FOXN3-AS2, FTO, FUT7, FYN, GABRG2, GABRR1, GIP, GJA5, GJA9, GLRA3, GMFB, GPATCH2L, GPLD1, GPR12,
GRIN1, GUCA1A, GUCY2D, H4C1, H4C7, HCCS, HECTD4, HEXIM1, HHIPL2, HLA-F-AS1, HOXB2, HRH1, HRH4, HUWE1, ICE1, IDS, IFT122, IFT54, IKBKB, IL1RAPL2, IL3, IZUMO4, KCNA2, KCNK15, KCNV2,
KDM5A, KIAA0509, KIF17, KLF15, KLK5, KPNB1, KRIT1, KRTAP5-8, LAMC3, LIMA1, LINC00312, LINC00339, LINC00588, LMTK2, LOC100130354, LOC284244, LOC57399, LOC646934, LRCH3, LTB, MAGIX, MAP2K5, MAPK8, MAPKAPK3, MAPKAPK5,
MAU2, MBTD1, MC2R, MFAP2, MGAT4C, MIR9-1HG, MLLT10, MMP15, MORC1, MRPS18C, MSH6, MTFR1, MTM1, MYCNOS, MYL12A, MYO7B, NARF, NAT8B, NIPBL, NPC1, NPR3, NPY5R, NRDC, OGA, OR10J1,
OR1A2, OR1E1, OR2J3, OR6A2, OR7A5, OR7C1, OSBP, OSBPL10, P2RY14, PBRM1, PGRMC1, PHEX, PHF20L1, PIN4, PKD2L2, PLIN2, PPP4R2, PRAMEF11, PRDM16, PREX2, PRIM2, PSMD12, PSMD9, PTPN1, PYGO1,
QTMAN, RAB30, RAD1, RAD52, RAVER2, RBM5, RBMY2FP, REPS2, RFPL1S, RFPL3, RIMS2, RLF, RNFT1, RPL19, RPL23A, RPL27A, RPL30, RPL32, RPL35A, RPL37, RPL38, RPL7, RPL9, RPS10, RPS15,
RPS24, RPS2P45, RPS6KC1, RRH, RRP1B, RTF1, S1PR1, SACM1L, SCARB1, SCN10A, SCYL2, SH2D3C, SIGLEC6, SIX2, SLC1A3, SLC25A30, SMARCC1, SMG1, SNX16, SOX18, SPIN2A, SPINT3, SPP2, SRPX2, SSH1,
SSTR4, STXBP1, STXBP5L, SUPT20H, SUPT4H1, SUV39H2, SYCE1L, TADA2A, TBCC, TBXT, TECTA, TEP1, TEX41, TIAM2, TMEM39A, TNNI3K, TPT1, TRIM23, TRIP11, TRMT11, ULBP1, ULK4, USH2A, VPS39, VPS53,
WNT1, YTHDC2, ZBED4, ZBTB10, ZBTB33, ZCCHC14, ZCCHC4, ZKSCAN5, ZNF143, ZNF205-AS1, ZNF214, ZNF223, ZNF225, ZNF235, ZNF264, ZNF343, ZNF460, ZNF480, ZNF493, ZNF571, ZNF695, ZNF7, ZNF701, ZNF770, ZNF814

Down-regulated or lower (300):
ABCA3, ABCF2, ABHD6, ACAD10, ACADL, ACBD4, ACTL7B, ADAM20, ADAMTS7, ADAMTS8, ADARB2, ADCY8, AGRN, AKR1C1, AKR1C2, ALDH7A1, ALLC, AMBN, AMELY, ANXA13, AP1M2, ARR3, ASAP3, ASIC4, ASMTL-AS1,
ATG4B, ATP6V0C, ATP8B2, AVPR2, BMI1, BOK, BORCS6, BORCS8, BRF1, BTF3, C13ORF41, CACNA1B, CACNA1G, CACNA1I, CAPN10, CAPN11, CAPZB, CARD10, CASR, CCDC134, CCDC40, CCDC51, CCR10, CD40LG, CDK4,
CDK5, CELSR2, CFAP410, CHRND, CHRNE, CIITA, CLCN7, CLIC3, CNGB3, COIL, CPLANE2, CPLX2, CPTP, CRX, CST8, CTC1, CTSG, CYCS, CYP2A7P1, CYP4A11, DCAKD, DDB2, DDR1, DHX30, DMTN,
DNAJB12, DNPEP, DOC2B, DRG2, DTX3, EBAG9, EDEM1, EEF1AKMT2, EFNB1, EGFR, EHMT2, EIF2AK1, ELOVL4, EMILIN1, EMX1, ENTPD2, EPB41L1, EXTL3, FAAP100, FABP2, FAM182B, FASLG, FASTK, FBXL8, FBXO41,
FBXO9, FDXR, FRS3, FUT5, FZR1, GAB1, GABRA6, GALK1, GALNT10, GCFC2, GDF15, GFER, GFOD2, GLP1R, GLS2, GNA11, GNB1L, GOT1, GPR37L1, GRIK5, GRM1, GRM4, H1-1, HEYL, HGH1,
HNRNPUL2, HOXB3, HOXD9, HRAS, HRH2, HTR6, IGF2-AS, IGHA1, IGHG1, INO80B, IQSEC2, JADE2, KAT6A, KBTBD4, KCNC4, KCNJ6, KCNQ4, KEAP1, KEL, KIAA1661, KRI1, KRT23, KRT3, KSR1, LAMP2,
LFNG, LGALS3BP, LOC100129648, LOC100294145, LOC441601, LOC730101, LOC79999, LRP1, LSAMP, LTB4R2, LYPLA2, LZTS1, MAF, MAP2K2, MAP6D1, MAPK13, MATN4, MBL1P, MED16, MGAT3, MLL4, MLST8, MMS19, MRPL28, MTHFR,
MVP, MYO7A, NAA80, NADSYN1, NAGLU, NCAPH2, NCLN, NCR1, NCR2, NECTIN1, NME3, NPPC, NPRL3, NRF1, NUCLEOLIN, OAZ3, OGFOD2, OPRL1, OR1F2P, OR7C2, OS9, OTUD7B, OXCT2, P4HA1, PACS2,
PAX5, PAX7, PCBP3, PCDHB13, PDIA2, PDIA4, PGM5, PIDD1, PIGC, PLPPR3, POFUT2, POLR1HASP, POMC, PRDM11, PRDM14, PRG2, PSD4, PTPRM, PZP, RAG2, RBFA, RECQL5, REEP2, RFNG, RIMS3,
RPIA, RPL23AP53, RPN1, RPS29, RPS6, RRM1, RRP1, RTEL1, SARDH, SDC1, SDHB, SEMA3B, SERPINA10, SH2B1, SH3BP1, SLC11A2, SLC12A4, SLC16A8, SLC18A1, SLC22A11, SLC37A4, SLC48A1, SLC6A11, SLC8B1, SMG5,
SMPD3, SNTB2, SNU13, SOX12, SPOCK2, SSX5, STARD7, STK11, STUB1, STXBP2, SYDE1, SYT13, TBC1D10B, TBC1D29P, TBL3, TCL1B, TCL6, TGOLN2, TMEM238L, TOP6BL, TP53, TP53TG5, TPRA1, TREH, TRMO,
TRMT2B, TRMT61A, TRPM3, TSR3, TUBA1A, TUBA8, TUSC2, TXNRD2, UCP3, VSX1, WDR33, WDR4, WDR6, WFDC8, WNT8B, XYLB, ZBTB7B, ZFPL1, ZFTRAF1, ZHX3, ZMIZ2, ZNF276, ZNF536, ZNF562, ZNF639

Set: KCNQ1 knockdown 96h HEPG2
